Organism: Homo sapiens
Source: Enrichr library LINCS L1000 Chem Pert
Set type: genes differentially expressed after treatment with a drug or compound
Resource: https://clue.io/

Up-regulated or higher (6):
- CPOX (coproporphyrinogen oxidase)
- ALOX5AP (arachidonate 5-lipoxygenase activating protein)
- TALDO1 (transaldolase 1)
- ZNF329 (zinc finger protein 329)
- CALY (calcyon neuron specific vesicular protein)
- TANC2 (tetratricopeptide repeat, ankyrin repeat and coiled-coil containing 2)

Down-regulated or lower (7):
- ITGB5 (integrin subunit beta 5)
- LSR (lipolysis stimulated lipoprotein receptor)
- CNTLN (centlein)
- HROB (homologous recombination factor with OB-fold)
- RPN1 (ribophorin I)
- GPATCH3 (G-patch domain containing 3)
- ISL1 (ISL LIM homeobox 1)

Gene list: CPC006 A375 6H-bml-259-80.0
